Organism: Homo sapiens
Source: CM4AI KOLF21J CRISPRi Gene Perturbation Atlas, Harmonizome

Up-regulated genes (258):
ACP7, ACRBP, ACSM6, ACTB, ADRB1, ADTRP, AKR1C2, ALPG, ANKRD30B, ANTXR1, APBB1IP, APOB, APOE, AQP1, ARF5, ARGFX, ARHGAP19, ARHGAP40, ARMCX6, ARSF, ASAP1, ATP1A4, B4GALT2, BNIP3, BRINP3,
C1orf105, CA4, CABP5, CACNG2, CAPN11, CAPNS2, CASTOR2, CBX8, CCDC177, CD1D, CD80, CDK8, CDKN2A, CDYL2, CFAP251, CFAP61, CFAP97D2, CHI3L1, CHRM1, CIB3, CITED2, CLDN2, CLDN9, CLUL1, CMTM2,
CNGB1, COL4A6, COL8A1, COL9A1, COX7A1, COX7B2, COX8C, CROCC2, CSNK2A3, CTSC, CTSE, CX3CL1, CXCL16, CYP2D6, CYP2J2, CYP2U1, CYP3A43, DAND5, DCAF12L2, DCT, DCTD, DKK3, DMP1, DPP3, DQX1,
EAF2, EDNRA, EFCAB7, ELF3, ELMOD2, ERFE, ERGIC1, ESPNL, ESR1, FAM209B, FAM216B, FAU, FBXO28, FFAR4, FGFBP1, FIMP1, FNDC8, FRG2C, GALNT14, GARIN2, GDE1, GDF7, GLIPR1L2, GNB4, GNG12,
GNLY, GPAT2, GPHRA, GPR149, GPR151, GPR21, GPR61, H3-3A, HIGD2B, HMGXB4, HNF1B, HPCAL4, HRH2, IL17B, IL31RA, ING5, ISLR2, ISM1, ITIH2, IVD, IZUMO1, JAML, KCNAB3, KCNE2, KCNJ10,
KCNJ12, KLF1, KLHL35, KLK4, KLK5, KNG1, LGALS12, LGALS14, LGALS4, LITAFD, LPXN, LRRIQ4, LRTM2, LST1, LY9, MAB21L2, MALSU1, MAU2, MCM5, MMADHC, MPP4, MS4A15, MSX1, MTDH, NAA40,
NCR3LG1, NIM1K, NIPA1, NLRP6, NLRP7, NOTUM, NOX3, NPIPB15, NPTN, NRSN1, NRSN2, NSD3, NUTM1, NUTM2A, ODAD1, OPALIN, OR2A7, OR2AG1, OR52H1, OR8D4, OXER1, P2RY13, PALM2AKAP2, PAX7, PCDHB8,
PDZRN4, PEX12, PHACTR2, PLCD4, PLCZ1, PLEK2, PLGLB1, PLIN1, PLIN4, PLXNA2, POLR2I, POLR3B, POU2AF1, PRICKLE4, PROP1, PROZ, PRTN3, PTHLH, RAD21L1, RANBP3L, RASAL3, REN, RHAG, RIIAD1, RNF145,
RO60, ROBO4, RORC, RPL29, RPS26, RSF1, RSPH4A, RUFY4, RUNDC3B, SAMD11, SCN10A, SDR42E1, SEMG1, SERPINA11, SLC13A1, SLC16A8, SLC26A6, SLC2A2, SLC34A1, SLC3A2, SLC49A3, SLC4A1, SLITRK3, SLX1A, SMCO3,
SMIM22, SPAG6, SPDYE9, SPEG, SPNS2, SPON2, SRARP, SSC5D, SYT5, TARS3, TDRD10, TIGIT, TMEM196, TMEM235, TMEM276, TMEM278, TMEM86A, TMSB10, TOMM20, TOMM6, TPH1, ULBP1, UNC119B, UPK3B, USP18,
VWA3A, XIRP2, ZAN, ZAR1L, ZFP92, ZNF331, ZNF441, ZNF527

Silenced gene: TMEM267
